Gene list: AA-58-JC44_0.1uM
Species: Homo sapiens
Database: Harmonizome dataset NIBR DRUG-seq U2OS MoA Box Gene Expression Profiles
Description: Dose=0.1uM, Moxilubant, Leukotriene BLT (LTB4) Antagonists targeting LTB4R, LTB4R2 (Novartis, 9955657)
Link: https://pubchem.ncbi.nlm.nih.gov/compound/9955657
Set type: drug perturbation
Association: gene-drug perturbation associations by differential expression of gene following drug perturbation
Measurement: gene expression by RNA-seq

Increased expression (9):
APRT, CDC20, RPL31, HSPB1, RNASEH2C, ELOB, PSMD12, GPS1, NDUFB11

Decreased expression (2):
- NAGPA (N-acetylglucosamine-1-phosphodiester alpha-N-acetylglucosaminidase)
- PRRC2C (proline rich coiled-coil 2C)
